Organism: Homo sapiens
Source: Enrichr library L1000 Kinase and GPCR Perturbations
Set type: genes differentially expressed after knockdown, knockout, mutation or overexpression of the named gene
Resource: https://clue.io/

Up-regulated or higher (300):
LRP3, LCMT2, EED, IPO8, TFR2, MRPL41, HBB, ABCC8, CRISP2, NECAB2, ZCCHC10, PDCD5, UCHL5, CAMP, ZNF136, PEX10, CSPG5, CA5A, C11orf58, DHRS7B, SIGLEC5, MADCAM1, UBA52, LOC100506571, PCDHA5,
HLA-C, BNIP1, SLC25A28, AGAP2, GRK1, SPATA6, ZKSCAN1, MTF2, RNF187, LDHAL6B, GDF15, ERICH1, JPH2, GFOD1, PWAR5, RASGRF1, FLT4, SLC26A1, FGF23, RPS29, TOMM70, OR12D3, SLITRK5, EPM2A, CCT7,
TSR1, EYA4, NLK, FOXN3-AS2, GPC1, SNX29, CFAP46, CYP11A1, GRK4, BLZF1, CARD8, SSTR4, SLC1A6, SNX17, IFT54, GPATCH2L, CETN3, TNR, PHTF2, GPATCH1, SLC3A2, MAPK4, CMAS, GPR132, KBTBD4,
BCL10, ATP6V1D, TEC, TIMM10B, EIF3J, S1PR2, ME1, DGCR11, GABRB2, FAM204A, INPP5A, HEYL, SCN10A, PCDHA3, GEMIN6, PDIA3, CD101, TMEM8B, CA6, PADI3, KLHL1, DFFB, KRT31, CTBS, RPA4,
KIAA0319L, AGGF1, CMKLR2, ZKSCAN8, ELP6, EWSR1, PDPK1, SHH, TNXB, TEKT2, F11, GNAQ, SLC6A6, ZSCAN12, ANGPT4, ZFY, SARS1, PRR34, MYH13, RAI1, NOL7, AKAP5, GPR75, TRIM5, TRIM66,
SOCS1, RNF6, SLC5A7, POM121L2, LAMTOR5, WNT2B, RCVRN, DUT, GALR3, ELAC1, PSKH1, RAB26, TUBGCP2, ZNF551, OPA3, RAB36, GPR157, FUS, AOC2, POU3F3, STIP1, DOT1L, ADGRE2, ZNF814, G3BP1,
ZNF778, LOC92249, TRIP11, CNR1, EHD4, FARP2, DHX34, RING1, RFX3, TATDN2, LAMC3, MTF1, PDE7B, ACTA2, MYCL, CCL17, ILF3, RO60, ZIM2, RARS1, SEH1L, GBX1, ZBTB1, ADAT1, DMAC2L,
CCL16, ODAD2, WSCD1, CYP2D6, LHCGR, ZNF211, ZNF614, NEUROG1, DNAAF8, YIPF4, GATB, RAB5IF, POMT2, MZF1, ZNF839, ADRA1B, CCDC30, HMGCL, EFHC2, GLYAT, KIAA0753, KEAP1, KLKB1, ZNF175, FOXD3,
OGFRL1, SLC66A2, RPS3A, NPC1, ANXA2P1, ZP2, RSF1, CFHR2, CCDC40, SMAD5, TMEM120B, CADM4, PRDM1, CRHR1, BIN3-IT1, MLC1, ATXN8OS, RBM26, PAOX, NEU3, ST8SIA3, EDA2R, ULBP1, CRHR2, MED8,
ASMTL-AS1, FKRP, MAP7D3, SERINC1, CPNE6, ARPP19, TRANK1, GPR4, RPRM, NDUFA2, PTK6, KCNA2, ABCB11, HES2, RMI1, RFX1, LRRC3, APOC3, HSPA4, FAM106A, LIMK2, CYCS, EIF4E2, ZBTB40, SIK2,
SLC9A3, PFKFB4, BIRC7, PDE4C, IFT56, SOX2, ZNF518A, HDAC3, SNAPC3, TRIP6, C11orf21, ZNF480, BANF1, DUSP21, PLA2G5, SNORA21, SLC25A13, FADS2, ACTG1, CC2D2B, TRMT112, SARDH, LCAT, KCNJ5, MEPE,
ERCC8, PKN2, IFT70A, DRD2, GAPDHS, ANKFY1, RHBDL1, HPS5, GJC2, ABL2, HSD17B8, RPL15, RANBP9, SRGAP3, LIMK1, RPL10A, LOC100129648, DYNC1LI1, ZNF768, ZNF132, DYRK1B, MCF2, ADAM20, OSBP, RNASEH1

Down-regulated or lower (300):
WDR37 STX1A OTUD7B ARL2 RPIA PTPRS SGCD GJA3 ATP6V0D1 AKAP4 OR5I1 DELE1 PAK4 TGFBI GRINA PIK3C2G LMO7 CENPT PLD2 DST PPARD HSD17B11 ARSA LMNA DCAF10
FBXO41 VPS33B GABRG3 RELN LARP4B ZDHHC24 SCIN TCN2 OR1G1 CHMP2B MVP ZNF484 FRS3 UBE3C PGLYRP1 ITGB1BP2 GALNT6 STAMBPL1 BLM MAPKAPK2 TNNT3 TRAPPC4 CT55 ANKS1B USP24
PEX11B NSMF SEMA3F KRT19P2 PTOV1 ITGA8 KCNQ3 PPFIA4 PPP2R3A PLSCR3 OR7C2 CYTH1 SEMA4F LRRC37BP1 CHST3 OSGEP HYAL2 RDH8 MINK1 LOC157627 SAA3P RAG2 CAPN10 TRAC IGHA1
MPPED1 ERC2-IT1 FN1 DPEP3 OCEL1 NDEL1 TMEM121 KSR1 KLF17P1 LLPH NCS1 MAP3K12 CTDSP1 KDM6B CDC123 APEX1 CAPN1 KRT8 PRORP FOSL1 KRT38 POU6F1 APBB1 ADCY10 PLA2G3
C8ORF60 ACAP2 HGS SLC75A1 HOXD9 ZZEF1 THRA F2RL2 PRRC2B PRKACG NISCH CTAG2 PVR DNM1 GPR68 SEL1L KRT3 TRAM2 RASL11B ATOSB HCRT HCRTR1 CYLC1 SOSTDC1 CCDC9
JADE2 GPR25 NOX5 UGGT1 TREX1 SLC15A1 SMARCC1 GLI3 STK25 DNPEP GALK2 BRMS1 CDH20 PUM2 SEMA4A GAB1 SUOX CRMP1 B3GALT5 PARG PRRX1 HSPA12A OLFML2B TGFBR3 CLCN1
OTOR ITIH5 CACNG5 ZNF512B TRPV1 HOXC5 EPB41L4A LDHC PSMD11 SDC1 LRRC8E SLC44A1 ANXA13 CELSR2 NCOA4 ERP44 FGD6 MAGEA11 ATP2A2 CDCP1 KLHL21 PTGIR ESR1 STEAP1B NUP85
HTR7P1 RPA2 HSD17B14 SOX14 LLGL2 ARHGEF4 ACADS HOXA3 FN3KRP CLSTN2 LSAMP PSMB6 RAF1 PDE4B PAQR5 IRF3 SNTB1 ANKRD36B TSR3 ZNF37BP ABCC10 IGHV5-78 ADGRE3 MUTYH POLA1
HMGXB3 S100A4 NGDN AQP6 HMGA1 BCL9 PRAMEF10 NR2E3 MKLN1 GABRA3 SIM1 CRELD1 ABHD14A FAM163A DEDD VSX1 PERP MEGF9 C3orf36 CHD9 CDON HIP1R SMPDL3B CASKIN2 MAG
SIRPB1 ADGRF1 SSTR5 TJP3 MMP16 PPARG CLDN18 CPLX2 MED14 TEAD4 RTCB MAGEB4 SNCG PDGFB EEIG1 NOL9 KHNYN TBX3 SYK COL17A1 PUF60 GUSB ILK IGF1 NOP56
ZNF107 PTPA INSR GAL3ST4 CEMIP2 PDLIM7 ASPA TUG1 CAT TIMM8A CEP55 STT3A FEZF2 SMARCC2 CHD3 GLRA1 GUCA1B GCN1 TSPAN15 FOXL1 HDGF ALG5 KIF5B MAST2 FOSL2
STXBP2 ARMC7 LOC57399 C2CD5 ITPR3 FERMT1 SMG6 IGH TCL6 BAZ1A PLEK2 RBM12B-AS1 ATP1B4 SNTB2 NR2F6 SBSPON TRIM2 EXD3 KDM8 NOL6 SLC25A40 BRAF TRIP10 ZNF592 NDUFA9

Gene set: HNF4G knockdown 96h HEPG2
